# sulfanilamide-6810

Organism: Homo sapiens
Source: Harmonizome dataset CMAP Signatures of Differentially Expressed Genes for Small Molecules
Set type: small molecule perturbation
Association: gene-small molecule associations by differential expression of gene following small molecule perturbation
Measurement: gene expression by microarray

Increased expression (99):
AAK1, ACADS, ACBD4, ADGRG1, AMACR, ANK1, APLP1, APOE, ARHGEF1, ARNT, ASB1, ATP11A, BCO1, BIN1, CACNA1G, CDK12, CHRNA3, CLGN, CLSTN3, CPQ, CRMP1, CTIF, CTSF, CYP2C9, DCBLD2,
DUSP6, EFNB3, ENPEP, ESR1, FADS2, FAM168A, FBLN1, FGD2, FSHB, FYN, GRK2, H4C3, H4C5, HCG4, HSPA1L, HYAL3, IFI44, IQCC, ITSN1, JRK, KLK7, KLK8, LAIR2, LAX1, LGALS9,
LIMK1, LIN7A, MACF1, MMP25, MR1, MTMR7, MYH14, MYL4, NDRG2, NEUROD6, NPAT, NPY1R, NR2E3, NRTN, NUP214, OR1G1, PCDHGA8, PCNX1, PEAK1, PKNOX1, PLA2G6, PLAT, PLEKHF1, PPARD, RPS4Y1,
RUNDC3B, SDHB, SEL1L, SIK3, SKIC8, SLC19A3, SLC24A1, SOX9, SPINK1, SPRR1A, SRD5A3, STAT2, TBC1D2, TCP11L1, TLE4, TMEM63A, TOR4A, TTC9, UBXN1, VIPR2, VPS50, WHRN, XYLB, ZNF76

Decreased expression (98):
- ACSF2 (acyl-CoA synthetase family member 2)
- ADAMTS13 (ADAM metallopeptidase with thrombospondin type 1 motif 13)
- ALS2CL (ALS2 C-terminal like)
- ANKRD2 (ankyrin repeat domain 2)
- ANXA1 (annexin A1)
- AP4M1 (adaptor related protein complex 4 subunit mu 1)
- APOLD1 (apolipoprotein L domain containing 1)
- ARSB (arylsulfatase B)
- ASPHD1 (aspartate beta-hydroxylase domain containing 1)
- B3GNT3 (UDP-GlcNAc:betaGal beta-1,3-N-acetylglucosaminyltransferase 3)
- B9D2 (B9 domain containing 2)
- C5AR2 (complement C5a receptor 2)
- CACNA2D2 (calcium voltage-gated channel auxiliary subunit alpha2delta 2)
- CCDC71 (coiled-coil domain containing 71)
- CHST10 (carbohydrate sulfotransferase 10)
- CNKSR1 (connector enhancer of kinase suppressor of Ras 1)
- CNKSR2 (connector enhancer of kinase suppressor of Ras 2)
- CUL9 (cullin 9)
- DNAJA4 (DnaJ heat shock protein family (Hsp40) member A4)
- DNAL4 (dynein axonemal light chain 4)
- DOC2A (double C2 domain alpha)
- DSCAM (DS cell adhesion molecule)
- ERCC4 (ERCC excision repair 4, endonuclease catalytic subunit)
- ERN2 (endoplasmic reticulum to nucleus signaling 2)
- FAM169A (family with sequence similarity 169 member A)
- FER (FER tyrosine kinase)
- FILIP1L (filamin A interacting protein 1 like)
- FLRT3 (fibronectin leucine rich transmembrane protein 3)
- GADD45G (growth arrest and DNA damage inducible gamma)
- GSTA4 (glutathione S-transferase alpha 4)
- GSTT4 (glutathione S-transferase theta 4)
- H2AC13 (H2A clustered histone 13)
- H2BC17 (H2B clustered histone 17)
- HDAC7 (histone deacetylase 7)
- HMOX1 (heme oxygenase 1)
- ICAM4 (intercellular adhesion molecule 4 (Landsteiner-Wiener blood group))
- IFI27 (interferon alpha inducible protein 27)
- IFI6 (interferon alpha inducible protein 6)
- IGFBP6 (insulin like growth factor binding protein 6)
- IL12RB1 (interleukin 12 receptor subunit beta 1)
- IL4R (interleukin 4 receptor)
- ITPKB (inositol-trisphosphate 3-kinase B)
- KLHL36 (kelch like family member 36)
- KPNA5 (karyopherin subunit alpha 5)
- KREMEN2 (kringle containing transmembrane protein 2)
- KRI1 (KRI1 homolog)
- KRT15 (keratin 15)
- LGALS4 (galectin 4)
- LPXN (leupaxin)
- LRP3 (LDL receptor related protein 3)
- MUC3A (mucin 3A, cell surface associated)
- MUL1 (mitochondrial E3 ubiquitin protein ligase 1)
- MXD3 (MAX dimerization protein 3)
- MYL5 (myosin light chain 5)
- NDE1 (nudE neurodevelopment protein 1)
- NPIPB3 (nuclear pore complex interacting protein family member B3)
- PARG (poly(ADP-ribose) glycohydrolase)
- PDPR (pyruvate dehydrogenase phosphatase regulatory subunit)
- PHGDH (phosphoglycerate dehydrogenase)
- PHLPP1 (PH domain and leucine rich repeat protein phosphatase 1)
- PLEKHO2 (pleckstrin homology domain containing O2)
- POLL (DNA polymerase lambda)
- PP14571
- PPP2R3B (protein phosphatase 2 regulatory subunit B''beta)
- PRF1 (perforin 1)
- PRR14L (proline rich 14 like)
- QPCTL (glutaminyl-peptide cyclotransferase like)
- RAB3IL1 (RAB3A interacting protein like 1)
- RASAL1 (RAS protein activator like 1)
- RIN1 (Ras and Rab interactor 1)
- ROM1 (retinal outer segment membrane protein 1)
- RSPH14 (radial spoke head 14 homolog)
- S100A9 (S100 calcium binding protein A9)
- SDC3 (syndecan 3)
- SEC61A2 (SEC61 translocon subunit alpha 2)
- SEMA4A (semaphorin 4A)
- SLC12A6 (solute carrier family 12 member 6)
- SLC68A1 (solute carrier family 68 member 1)
- SLC9A5 (solute carrier family 9 member A5)
- SPINK4 (serine peptidase inhibitor Kazal type 4)
- SPINK5 (serine peptidase inhibitor Kazal type 5)
- STAG3L4 (STAG3 cohesin complex component like 4 (pseudogene))
- STARD5 (StAR related lipid transfer domain containing 5)
- SUN2 (Sad1 and UNC84 domain containing 2)
- THNSL2 (threonine synthase like 2)
- TRMT2A (tRNA methyltransferase 2A)
- TUT1 (terminal uridylyl transferase 1, U6 snRNA-specific)
- UPK3B (uroplakin 3B)
- UPP1 (uridine phosphorylase 1)
- VAX2 (ventral anterior homeobox 2)
- VEZT (vezatin, adherens junctions transmembrane protein)
- VGF (VGF nerve growth factor inducible)
- ZBTB48 (zinc finger and BTB domain containing 48)
- ZIC3 (Zic family zinc finger 3)
- ZKSCAN3 (zinc finger with KRAB and SCAN domains 3)
- ZNF205 (zinc finger protein 205)
- ZNF282 (zinc finger protein 282)
- ZNF442 (zinc finger protein 442)
